# Rimonabant_KATO III

Organism: Homo sapiens
Source: Harmonizome dataset Tahoe Therapeutics Tahoe 100M Perturbation Atlas
Set type: drug perturbation
Association: gene-drug perturbation associations by differential expression of gene following drug perturbation
Measurement: gene expression by RNA-seq

Rimonabant perturbation in KATO III cell line (Tahoe Therapeutics)

Increased expression (100):
HSPA5, LMO7, HSP90B1, CD55, FNDC3B, GFPT1, PLEC, HYOU1, MBNL2, SPTBN1, GPRC5A, MYOF, SLC7A11, KLHL29, NDRG1, CAPN8, ATXN1, CTNNA1, ITGA2, TXNRD1, CEACAM5, GCLC, CEACAM6, TJP1, CMIP,
SEL1L, SNX9, AKAP13, GULP1, FLNB, DNAJC3, GOLGB1, DSPP, CLTC, HDLBP, EZR, AHNAK, HM13, GRB10, ARHGAP29, EXT1, ANKRD11, FBXO11, VMP1, SDCBP2, HUWE1, SEC31A, CPEB4, TES, P4HB,
MYH9, PDIA4, NFAT5, SEPTIN9, GDA, FLNA, HKDC1, SLC38A2, LAMB3, ARCN1, MYO1E, TNFRSF21, KRT18, SMAD3, IARS1, RMND5A, MPRIP, USO1, COPA, INTS6, PPP1R15A, OXSR1, GOLGA4, HERPUD1, SND1,
BCL2L1, ARHGAP26, FNIP1, LAMA4, PIP5K1B, ANXA2, MYO5B, FAT1, ZFAND3, SPAG9, AGAP1, ERRFI1, CADPS2, RAB1A, KDM4C, COG6, MED13, SLCO1B3, RAB7A, ITGA6, SETX, FTH1, ZSWIM6, COPB2, POF1B

Decreased expression (100):
- TMSB10 (thymosin beta 10)
- NPSR1 (neuropeptide S receptor 1)
- B2M (beta-2-microglobulin)
- GMDS (GDP-mannose 4,6-dehydratase)
- MAML2 (mastermind like transcriptional coactivator 2)
- CTNNB1 (catenin beta 1)
- RPL23 (ribosomal protein L23)
- HSP90AA1 (heat shock protein 90 alpha family class A member 1)
- RPS6 (ribosomal protein S6)
- RPS3 (ribosomal protein S3)
- SAMD12 (sterile alpha motif domain containing 12)
- FGFR2 (fibroblast growth factor receptor 2)
- HNRNPA2B1 (heterogeneous nuclear ribonucleoprotein A2/B1)
- TPT1 (tumor protein, translationally-controlled 1)
- FTL (ferritin light chain)
- HLA-B (major histocompatibility complex, class I, B)
- RPL11 (ribosomal protein L11)
- ATP1B1 (ATPase Na+/K+ transporting subunit beta 1)
- TOP2A (DNA topoisomerase II alpha)
- RPL26 (ribosomal protein L26)
- MKI67 (marker of proliferation Ki-67)
- RPS12 (ribosomal protein S12)
- NUCKS1 (nuclear casein kinase and cyclin dependent kinase substrate 1)
- RPL37A (ribosomal protein L37a)
- ANLN (anillin, actin binding protein)
- SMC4 (structural maintenance of chromosomes 4)
- AGR3 (anterior gradient 3, protein disulphide isomerase family member)
- RAD51B (RAD51 paralog B)
- HSD17B12 (hydroxysteroid 17-beta dehydrogenase 12)
- THOC2 (THO complex subunit 2)
- RPS24 (ribosomal protein S24)
- MECOM (MDS1 and EVI1 complex locus)
- DLG1 (discs large MAGUK scaffold protein 1)
- IFI27 (interferon alpha inducible protein 27)
- SYNE2 (spectrin repeat containing nuclear envelope protein 2)
- CDK6 (cyclin dependent kinase 6)
- LCN2 (lipocalin 2)
- UQCRB (ubiquinol-cytochrome c reductase binding protein)
- RRM2 (ribonucleotide reductase regulatory subunit M2)
- GAPDH (glyceraldehyde-3-phosphate dehydrogenase)
- RPS19 (ribosomal protein S19)
- RPL9 (ribosomal protein L9)
- TBL1XR1 (TBL1X/Y related 1)
- IMMP2L (inner mitochondrial membrane peptidase subunit 2)
- FANCI (FA complementation group I)
- DEK (DEK proto-oncogene)
- RPL31 (ribosomal protein L31)
- TRPS1 (transcriptional repressor GATA binding 1)
- DIAPH3 (diaphanous related formin 3)
- LOC102724023 (glutamine amidotransferase class 1 domain containing 3B)
- ACACA (acetyl-CoA carboxylase alpha)
- HLA-A (major histocompatibility complex, class I, A)
- ZFP36L2 (ZFP36 like 2 zinc finger CCCH-type)
- CD2AP (CD2 associated protein)
- DPY19L1 (dpy-19 like C-mannosyltransferase 1)
- POLA1 (DNA polymerase alpha 1, catalytic subunit)
- MEIS2 (Meis homeobox 2)
- TM4SF1 (transmembrane 4 L six family member 1)
- PRRC2C (proline rich coiled-coil 2C)
- COX6C (cytochrome c oxidase subunit 6C)
- RPS21 (ribosomal protein S21)
- S100A10 (S100 calcium binding protein A10)
- SPIDR (scaffold protein involved in DNA repair)
- ATF7IP2 (activating transcription factor 7 interacting protein 2)
- RPL18 (ribosomal protein L18)
- S100P (S100 calcium binding protein P)
- ATAD2 (ATPase family AAA domain containing 2)
- RPS17 (ribosomal protein S17)
- IFI6 (interferon alpha inducible protein 6)
- CBX3 (chromobox 3)
- SCD (stearoyl-CoA desaturase)
- RPL36A (ribosomal protein L36a)
- SMC1A (structural maintenance of chromosomes 1A)
- NFIA (nuclear factor I A)
- SET (SET nuclear proto-oncogene)
- SRPK2 (SRSF protein kinase 2)
- RPL35 (ribosomal protein L35)
- WSB1 (WD repeat and SOCS box containing 1)
- TFRC (transferrin receptor)
- RPL19 (ribosomal protein L19)
- DSTN (destrin, actin depolymerizing factor)
- PTMA (prothymosin alpha)
- ARHGAP12 (Rho GTPase activating protein 12)
- VOPP1 (VOPP1 WW domain binding protein)
- NPEPPS (aminopeptidase puromycin sensitive)
- RAPGEF5 (Rap guanine nucleotide exchange factor 5)
- GOLM1 (golgi membrane protein 1)
- COXFA4 (cytochrome c oxidase associated subunit FA4)
- RPS2 (ribosomal protein S2)
- RBM25 (RNA binding motif protein 25)
- CDKAL1 (CDKAL1 threonylcarbamoyladenosine tRNA methylthiotransferase)
- YAP1 (Yes1 associated transcriptional regulator)
- SOX4 (SRY-box transcription factor 4)
- RPL27 (ribosomal protein L27)
- SEMA4B (semaphorin 4B)
- RPS25 (ribosomal protein S25)
- NXN (nucleoredoxin)
- PNISR (PNN interacting serine and arginine rich protein)
- ADD3 (adducin 3)
- ETV6 (ETS variant transcription factor 6)
